# LJP008 A549 24H-I-BET-3.33

Organism: Homo sapiens
Source: Enrichr library LINCS L1000 Chem Pert
Set type: genes differentially expressed after treatment with a drug or compound
Resource: https://clue.io/

Up-regulated or higher (22):
H2AC25, KIT, CCDC85B, NDRG1, PCCB, ENAH, HK2, ARG2, H2BC12, DDAH1, STAR, S100A8, NDNF, ESRP2, PABPC4, TUBB2B, CKB, PPP3CA, MT1X, H1-2, CIRBP, TUFT1

Down-regulated or lower (70):
RAP1GAP, DHRS3, JADE2, ABCG2, EPHA3, HOXB2, HOXB7, GLRX, SEL1L3, DKK1, TFPI2, MAFB, HOMER3, GLDC, SNAP25, CXCL5, KRT18, ARL4C, PLPP2, EDN1, NIBAN1, TCIM, FGB, CLU, TGM2,
CP, CCL2, HPGD, HMOX1, DDX10, FXYD5, XBP1, RBP4, CXCL8, CST3, RGS2, NNMT, BICC1, ALDH1A2, GDF15, TNFAIP2, RCN1, F2RL1, TRIP6, SORBS3, ID3, IGKV1-5, IGFBP3, AKR1B1, PTGS2,
AKR1C1, MLPH, FHL2, SEZ6L2, FGG, CDH2, TM4SF1, SOX4, SERPINA1, TPM1, CRYZ, SPRY2, CXCL1, RHOBTB1, SLC7A11, AKR1C2, PPARG, ID1, C5, TGFBI
